QA-87-NQ04_0.1uM
Homo sapiens, Harmonizome dataset NIBR DRUG-seq U2OS MoA Box Gene Expression Profiles

Dose=0.1uM, 5-(Methylamino)-2-(naphthalen-1-yl)-1,3-oxazole-4-carbonitrile, ALOX15 gene inhibitor targeting ALOX15 (Novartis, 664510)

Link: https://pubchem.ncbi.nlm.nih.gov/compound/664510
Set type: drug perturbation
Association: gene-drug perturbation associations by differential expression of gene following drug perturbation
Measurement: gene expression by RNA-seq

Increased expression (10):
IL34, GAPDH, UBB, LOC112694756, RPL38, C19orf33, ELOB, SNRPD2, CST3, UBC

Decreased expression (4):
- RPL11 (ribosomal protein L11)
- NFKBIA (NFKB inhibitor alpha)
- SPG21 (SPG21 abhydrolase domain containing, maspardin)
- RBPJ (recombination signal binding protein for immunoglobulin kappa J region)
